Organism: Homo sapiens
Source: Harmonizome dataset LINCS L1000 CMAP Signatures of Differentially Expressed Genes for Small Molecules
Set type: small molecule perturbation
Association: gene-small molecule associations by differential expression of gene following small molecule perturbation
Measurement: gene expression by L1000 assay

Increased expression (82):
MMP9, COL5A1, CA1, LTB, 1060P11.3, FOSB, NR4A2, MSX1, KLF2, DDIT4, MYO6, GADD45A, TRIB1, PRKCB, ELOVL5, BAG3, GADD45B, HSPH1, VCAM1, MICAL2, SLC2A3, ZNF331, SLC26A3, ZFP36L1, NUPR1,
H1-2, TIMP3, JMJD6, NR4A1, APOC1, H2BC12, CHI3L1, ASNS, CKS2, MLF1, TNFAIP6, CTSK, ZFP36, GAGE3, CDK5R1, IL1R1, CD52, NT5E, CITED2, H2BC12L, NR4A3, CA2, MAFF, CKB, EGR1,
DCN, MYC, KDM3A, IER5, CNN3, ATF3, HMOX1, EMP1, IFRD1, HSPA6, KRT23, TPST2, JUNB, BAMBI, FTH1, TNFAIP3, EGR3, NAMPT, RNMT, EZR, HLA-DQA1, C3, ADM, RUBCNL, CCN1,
RGS1, COL1A1, FILIP1L, BTG2, SIK1, GDF15, IGL

Decreased expression (37):
ADRB2, BASP1, CDKN1B, CEACAM5, CRK, DCLK1, DUSP4, FGFBP1, FLRT3, FOSL1, FST, GSTP1, HMGA2, HOXA10, KLK11, KYNU, MALL, MAP1B, MRPS2, NREP, NRIP1, NRN1, PDHX, PPIF, PTHLH,
RRS1, SDC1, SERPINB2, SERPINB3, SERPINB5, SLC6A14, SMAD3, TIMM9, TM4SF1, TMF1, TUBB, YWHAE

Set: BRD-K60895275_-666_A375_6.0_h_10.0_um
